# Etv2 Scl Timely Hemogenic GSE92535 2

Organism: Mus musculus
Source: Enrichr library RNAseq Automatic GEO Signatures Mouse
Set type: genes differentially expressed between conditions of a GEO RNA-seq study

Up-regulated or higher (249):
2200002D01Rik, 2410004B18Rik, 3110070M22Rik, 4921524J17Rik, Abat, Ablim1, AC152063.15, AC182748.3, Acot7, Actc1, Actn1, Adk, Akap5, Aldh2, Ankrd1, Arhgap21, Arhgap32, Asic1, Atp1b2, Atp6v0e2, Atp6v1d, Baiap2l1, Bltp3b, Bmper, Bnip3l,
Bptf, Btg3, Cab39l, Cald1, Cap2, Ccdc112, Cdca2, Cdh2, Cecr2, Cfdp1, Chrng, Ckb, Cln5, Cnn1, Cnpy2, Commd6, Cops2, Cpt1c, Creb3l1, Cryab, Ctnnal1, Dbt, Dctn5, Ddah1, Ddx5,
Dhx32, Dlg1, Dnajc3, Dpysl2, Dstn, Dtx1, Dzip1, Ebpl, Elp3, Eno3, Esd, Extl3, Farp1, Fbxo44, Fdft1, Fem1c, Fhl1, Flnc, Fndc3c1, Foxp4, Fras1, Frem2, Frmpd1, Ftl1-ps1, Ftl1-ps2,
Ftl2-ps, Fzd3, Gadd45b, Gata4, Glo1, GM10715, GM10801, Gm11478, Gm12879, Gm14434, Gm15580, Gm15807, Gm18537, Gm19203, Gm20716, Gm21748, GM21860, Gm4322, Gm5148, Gm5254, Gm5446, Gm6394, Gm9531, Gpalpp1, Gpc6,
Grin2d, Gstm1, Gtf2f1, Gtf2f2, H13, H2-K1, Helz, Hipk2, Hoxd1, Hrc, Hs6st1, Hs6st2, Icosl, Ik, Il12rb1, Il17rd, Impact, Ints6, Ints9, Jade3, Kcnb1, Kcnmb4, Klc3, Klf5, Klhl23,
Kpna3, Leo1, Lgals1, Lhx1, Lmo7, Lrrc4b, Lypla1, Marchf9, Med4, Meis3, Metap2, Mfap1a, Mid1, Mid1-ps1, Mkrn1, Mphosph10, Mrpl53, Msc, Mtcl1, Mtrf1, Myl12a, Myo5a, Naa16, Nab2, Nexn,
Nkx2-5, Notch3, Nr1i2, Nr6a1, Nup58, Nup62cl, Pakap, Parp3, Pbx3, Pcca, Pde1c, Pde4a, Pdlim2, Peg10, Pgap4, Pibf1, Pip5k1b, Plcl1, Plekha2, Plekhh2, Polr1d, Polr3d, Pop4, Pou3f4, Ppfia2,
Ppm1l, Ppp1r14c, Ppp2r2a, Prokr1, Prox1, Psmd12, Ptpn14, Pwwp2b, Rab3ip, Rap2b, Rbm17, Rbm20, Rbm26, Rcbtb1, Reep6, Rhox8, Rhpn2, Rims2, Robo2, RP23-221P20.2, RP24-502D8.3, Rp9, Rpp25, Rsf1, Sack1h,
Sbk1, Scara5, Scly, Sec11a, Wbp4, Sh3rf1, Six1, Slc16a6, Slc39a14, Smc3, Spata13, Spry2, Srsf5, Ssb, St13, Stk24, Sucla2, Sugt1, Sycp2, Tagln, Tal1, Taok3, Tbx5, Tceal8, Tdrd5,
Tfrc, Thsd4, Tmco2, Tmed2b, Tmeff1, Tmem38a, Tnnc1, Tnrc6c, Tpbg, Tpm1, Tpm2, Tpt1, Trim24, Trp53bp2, Tubb3, Utp3, Xpo7, Zc3h13, Zdbf2, Zfp383, Zfp612, Zfp623, Zfp7, Zrsr2-ps1

Down-regulated or lower (250):
Fam171a2 Fbxl17 Rapgef5 Gimap1 Exoc3l Trim11 Adgrf5 Fosb Irx5 Trpc2 Gm6206 Nxf3 Tom1l2 Cpped1 Ddx3y Agtr1a Kptn GM20721 Etv2 Fuz Gm5617 Gm14853 Zfp14 Dgke Lama4
Ackr1 Klk1b22 Rasip1 H2ac6 Dysf Dxo Nt5c3b Hic1 Gm20605 Tssk6 Kcnk9 Trappc1 Esyt3 Fam107b Gsto2 Ccbe1 Sla2 Neurl1a Tdo2 Trnp1 Scube1 Prkdc Zfp3 Taok2 Cfap20dc
Cxcl12 Adprh Hs3st1 Adam12 Ydjc Mmp15 Sgk1 Adora2a Flt4 Gpr3 Tmub2 Fbxw9 Socs3 Ftl1 Grn Gm6685 Jag1 Gm16459 Rlf Ptger1 Cpa2 Tmem109 Chst14 Fam110d GM28285
Tspan17 Col4a6 Man2a1 Sox18 Kcnk5 Gm3488 Zfp36l3 Svil Gpr151 Klf4 Arhgef1 Snx32 Snn 4933412A08Rik Tex16 Samd5 Tspoap1 Myo1c Tiam1 Grb10 Tnfrsf1a Nemp1 Trim25 Eng Pramel5
Rec114 H2-M3 Acap1 Zmynd15 Rai2 Gatm Bcl2l11 Vash1 Aplnr Begain Ndn Mpo Ankfy1 Acvrl1 Gps2 Gas6 Slc2a13 Spata31g1 Casp7 Gm38164 Pycard Brinp1 Aldh3a2 Hbb-bh1 Htatip2
Arhgap27 A2m Cntln Ldb2 Eif2s3y Idh2 Gm7785 Dhdh RP24-445L16.4 Tmem164 Npr3 Scgb3a1 Hbb-bh0 Tmem255b Vwf Alad Qrsl1 Rin2 Chadl Cox17 Gpr50 Ccdc137 Gp5 Cebpd Gm11531
Faap100 Ttc39c Dlk1 Aarsd1 Rbak B3gnt3 BC106179 Lratd1 Sntb1 Slc5a10 Rnf157 Ednra Mfhas1 Wipf1 Gm10762 Irx3 Wdr81 Kctd2 Gas7 Ankrd29 Npepl1 Smpd3 Tshz2 Igfbp4 Apoa1
Kcne3 Peg12 Bcas3 Pla2g3 Pygl Pagr1a Klhl13 Dnase1 Gm4459 Plac1 Erdr1x Krt13 Gps1 Zfp36l2 Chst7 Pgm1 Sting1 Lrmda Dnah5 CAAA01147332.1 Ap2m1-ps Slc22a23 Asb4 Zfp672 Gm28230
Nnat Fancf Desi2 Fos Gm5874 Tcaf2 Ripk1 Rtl8a Angptl4 Casd1 Dio3 Kctd17 Ptgr3 Tmem35b GM20390 Gm10167 Smarcd2 Rbm43 H2bc24 Tssk4 Gm15429 Eif5al3-ps Lmo2 Tmem94 Col4a5
Snx11 Galnt18 Smoc2 Saal1 Tomt Rps15a-ps8 Ank1 Pctp Hoxa13 Ccdc85a Fbxw17 Uevld Mafb TCTE3 H4c11 Slc38a10 Tbc1d9b Hprt1 Etfb Prelid2 Caskin2 Hlx Magel2 Igsf10 Plpp3

Study: GSE92535
